BRD-K74840245_-666_MCF7_24.0_h_10.0_um
Homo sapiens, Harmonizome dataset LINCS L1000 CMAP Signatures of Differentially Expressed Genes for Small Molecules

Set type: small molecule perturbation
Association: gene-small molecule associations by differential expression of gene following small molecule perturbation
Measurement: gene expression by L1000 assay

Increased expression (18):
SCGB1D2, CST3, MAP7, LTF, BAX, PDLIM3, NELL2, CHI3L1, 1060P11.3, CD44, COLEC12, IGF2BP3, CASP10, COL4A5, TMEM158, CLC, SERPINA1, PON3

Decreased expression (23):
- CAV2 (caveolin 2)
- CDH1 (cadherin 1)
- CDKN1B (cyclin dependent kinase inhibitor 1B)
- CRYZ (crystallin zeta)
- CYP1B1 (cytochrome P450 family 1 subfamily B member 1)
- DLD (dihydrolipoamide dehydrogenase)
- DNAJA1 (DnaJ heat shock protein family (Hsp40) member A1)
- G0S2 (G0/G1 switch 2)
- LYPLA1 (lysophospholipase 1)
- MARCKS (myristoylated alanine rich protein kinase C substrate)
- MTHFD2 (methylenetetrahydrofolate dehydrogenase (NADP+ dependent) 2, methenyltetrahydrofolate cyclohydrolase)
- NFIB (nuclear factor I B)
- PLS1 (plastin 1)
- PRPF4 (pre-mRNA splicing tri-snRNP complex factor PRPF4)
- SCD (stearoyl-CoA desaturase)
- SFN (stratifin)
- SH3BP5 (SH3 domain binding protein 5)
- SMS (spermine synthase)
- TBC1D9 (TBC1 domain family member 9)
- TOP2A (DNA topoisomerase II alpha)
- UGCG (UDP-glucose ceramide glucosyltransferase)
- XBP1 (X-box binding protein 1)
- XPO7 (exportin 7)
